Organism: Mus musculus
Source: Enrichr library Drug Perturbations from GEO
Set type: genes differentially expressed after treatment with a drug or compound
Resource: http://www.ncbi.nlm.nih.gov/geo/

Up-regulated or higher (314):
Cyc1, Apoe, Vps35, Prkcb, Resp18, Igip, Iqschfp, Matr3, Amfr, Usp22, Bex1, Qrich1, Ywhaz, Slc30a3, Itpka, Mcfd2, Dapk1, Pgrmc1, Xbp1, Tspan7, Meg3, Enpp5, Prnp, Fbxo11, Rpl34,
Lrrk2, Snx2, Hdac3, Tbcb, Camta2, Cd81, Brsk1, Slc4a10, Nedd4, Skp1, Sh3glb2, Zic1, Gabra1, Zbtb18, Rps16-ps2, Plpp3, Sgk1, Cadps, Selenok, Ypel4, Rpl6, BC094435, Sox2, Serpinb6e, Itgb8,
Aldoc, Tjp1, Gpx4, Eps15, Mid1ip1, Dnajc12, Sparc, Prpf8, Pld3, Vsnl1, Lmtk2, Olig1, Aco2, Pcmtd2, B230337E12Rik, Kctd12, Uqcrc1, Snap91, Rpusd1, Tecr, Ppdpf, Tuba1a, Psmd8, Dnajc27, Dlg1,
LOC630855, Lamp1, Wsb1, Kcnab2, Gm13363, Trappc8, Cacnb4, Bsg, Epc2, Rapgef2, Pea15a, Bend6, Ptgds, Zfas1, Rhbdl1, Scg2, Tmcc2, Hpcal4, Slc25a18, Hprt1, Atp1a3, Tff1, Ttr, Mapk10, Pigp,
Camkv, Camk1g, Serinc1, Csrp1, Ctbp1, Cltc, Trim32, Map1a, Gm5805, Sst, Lrrc58, Gapdh, Cldn11, Cstf2t, Itm2a, Rps23, Chn1, Pdp1, Mal, Rps14, Csde1, Spats2, Psmb2, Fbxl16, Apod,
Tsg101, Rpl17-ps9, Akap11, Rps21, Mapk8ip1, Cpeb4, Rhob, Gm10221, Oaz1-ps, Gjb6, Rps29, Gm8203, Ranbp9, Gpm6b, Aplp2, Rgs7bp, Slc39a10, Btbd3, Slc25a23, Psmb7, Erdr1x, Prdx1, Pcbp1, Rtl8a, Adcy1,
Oxt, Pls3, Ndufa8, Gpr37l1, Wdr7, Tsc22d4, Ndufs2, Tsc22d1, Kcnk1, Rpl24, Cox4i1, Slc36a4, Astn1, Taf9-ps, 9630010G10Rik, Mpc1, Vdac1, Ank, Rcn2, Atp5pd, Mat2b, Hnrnph1, Plk2, Glud1, Psd,
Impdh2, Rpl11, Hivep2, Lgmn, Ywhaq, Itih3, Cyrib, Nrsn1, Kcnj10, Ptn, Camkk1, Nefl, Por, Zranb2, Gatd1, Strn3, Nbea, Klhl7, Ca2, Prdx6, Pmpcb, Emc10, Actb, Nap1l5, Ppp1cc,
Got1, Synpr, Ap4s1, Mapk8ip3, Gad1, Pcbp2, Mdh2, Psmb4, Pdxp, Fth1, Ppp2r2b, Rpl12, Egr3, Ghitm, Ptprz1, Rab7, Pgam1, Gps1, Atp1a2, Hbb-b1, Ubb-ps, Atp5mk, Rnf44, Usp33, Arpc4,
Hnrnpul1, Mfge8, Rap1gap2, Grk2, Plppr4, Ppa1, Rab5a, Eif3b, Eno2, Hba-a2, Efr3a, Cdh2, Thra, Maged1, Rpl18, Cnp, Smim13, Dmxl2, Zcchc12, Hnrnpu, Ppp1ca, Dcaf8, Rraga, Magee1, Ckb,
Abr, Hmgb1, Rps15a, Iqsec3, Vgf, Itm2b, Sparcl1, Rap1gap, Ncor2, Plekhb1, 2610002J23Rik, Ube2d3, Laptm4a, Gucy1b1, Selenop, Nudt4, Pcsk1n, Zfp955a, Eef1a1, Mpped1, Sptbn2, Apbb1, Gja1, Lratd1, Cfl1,
Nme2, Coxfa4, Ncoa4-ps, Snrpn, Oga, Vbp1, Sh3bgrl, Gm14419, Ctnnb1, Vstm2a, Tprg1l, Calb2, Dpysl2, BC005537, 3110073H01Rik, Tcp1, Gm10268, Scd2, Pygb, Nnat, Ndufv1, Necap1, Dnajb9, Rpl32, Rtl8c,
Rabac1, R3hdm2, Id4, Rnf167, Pip4p2, Itm2c, Camk2n1, Ttc7b, Pkm, Ubl3, Fabp7, Rpl22l1, Sirpa, Dennd5a

Down-regulated or lower (286):
Shisa4, Tmod1, Ndufa3, Rprm, Arhgap33, Cpe, Hspa8, Chgb, Capns1, LOC100503055, Cadm3, Arhgap44, Rpl38, Chordc1, Tmem132a, Tmed9, Rps11, Celf3, Il2, Pacsin2, Pcp4, Nrn1, Ppp1r1b, Qdpr, Ngef,
Ptma, Dad1, GM3601, Rpl3, Rps8, Atp6ap2, Prdx5, Strn4, Igsf8, Snhg11, Cxcl10, Chst1, Mdh1, Rps18-ps6, Ccl27al, Rpl37a, Oaz1, Rpl37rt, Slc12a5, Zmiz2, Eid1, Tgtp1, Fkbp2, Bex2, Gm10335,
Jpt1, Tesc, Ran, Ifitm3, Rpl17-ps10, Adgrb1, Snhg8, Snf8, Pmch, Cox6b1, S100b, Acot7, Rpp21, Ldhb, Rps28, Hint1, Rian, GM19586, Aamp, Ctxn1, Rbp4, Mt1, Plac8, Syn1, Stmn3,
Chchd2, Nab2, Rps5, Rpl35, Cyp46a1, Rpl39-ps1, Ociad1, Ly6a, Chmp4b, Chchd10, 1700024P12Rik, Cck, Olfm1, Ppia, Gm13430, Tuba1b, Nedd8, Tceal9, Prpf19, Rpl23, Rsrp1, Slc25a22, Eef1a2, Tmem50a, Idh3b,
Ppp2r1a, Rheb, Tspan3, Hpca, Hsph1, Basp1, Ampd2, Islr2, Slc6a7, Pde2a, Anapc13, S100a16, Polr2l, Ptms, Ly6c1, Scn4b, Rpl9, A830039N20Rik, Atp5pf, Fus, Jund, Hspd1, Arglu1, Arl3, Limd2,
Gpx1, Atp5mj, Rexo2, Thy1, L1cam, Bud31, Rab5c, Ndufb8, Pebp1, Snx24, Dusp6, Ndufa13, Stmn1, Osbpl1a, Luc7l3, Cdipt, Bhlhe40, Coro2b, Srrm2, Srp54a, Scg5, Nme1, Gm12508, Dnajc8, Cpne5,
Tmem181b-ps, Grn, Dbi, Selenow, Ensa, Igkv6-23, Ccdc32, Sap30l, Rpl14-ps1, Rplp2, Tmem178b, Tmsb4x, Tamalin, Gfap, Cox6a1, Sncb, Cntd1, Ndufb10, Tmem191, Bex3, Rps26, Tomm6, Fam81a, Nrbp2, Ndufv3,
Morn4, Mt2, Antkmt, Rps27a, Elob, Rpl15, Arc, Actg1, Romo1, Cst3, Atp5mc3, Rpl36a, Kxd1, Bod1, Ndufa5, Ftl1, Cdk5r2, Morf4l2, Lrrc45, Slc25a4, Hmox2, Rpl7a, Npy, Smarca1, Tma7,
Egr1, Uqcr11, Atp5me, Gm8225, Snx17, Rbx1, Rbfox3, Tspyl4, Septin5, Abraxas2, Tbr1, Pnma8a, Rps25, Trank1, Grina, Stmn4, Ubc, Lmo4, Eif1, Ndufb7, Mpnd, Sdhc, Paics, Map1lc3a, Cygb,
Golga2, Nrgn, Pabpn1, Arpc3, Fkbp8, Lamp5, 3930401B19Rik, Dnajc7, Gnpat, Ndufa2, Rell2, Swi5, Sh3bgrl3, Mt3, Tuba4a, Myl6, Gm7536, Ctss, Egln2, B230217C12Rik, Hmgn3, Tcl1b3, Atf4, Gm11702, Sod1,
Ddn, Nr4a1, Mink1, Ndufc1, Shkbp1, Rps27rt, Stx1a, Xist, Myrf, Vdac3, Gm6788, Slc25a14, Saraf, Eef1b2, Tmem256, Slfn4, Vps72, Dgkz, Penk, Septin3, Dtx3, Bhlhe22, Cox5a, Mien1, Enc1,
Hnrnpa3, Rps18, Pisd-ps1, Dynlt3, Pink1, Tubb2b, Ndufa1, Efhd2, Gde1, Ndufa12, Rpl4

Gene set: alpha-Tocopherol 14985 mouse GSE8150 sample 3477
Study: GSE8150
